BC-45-VY95_0.1uM
Homo sapiens, Harmonizome dataset NIBR DRUG-seq U2OS MoA Box Gene Expression Profiles

Dose=0.1uM, Hydroflumethiazide, Carbonic anhydrase inhibitor targeting CA5B (Novartis, 3647)

Link: https://pubchem.ncbi.nlm.nih.gov/compound/3647
Set type: drug perturbation
Association: gene-drug perturbation associations by differential expression of gene following drug perturbation
Measurement: gene expression by RNA-seq

Increased expression (7):
RPS29, RPLP1, RPL31, MT1E, RHOG, MS4A4A, RPS21

Decreased expression (9):
- RPL11 (ribosomal protein L11)
- MYL6 (myosin light chain 6)
- NFKBIA (NFKB inhibitor alpha)
- SPG21 (SPG21 abhydrolase domain containing, maspardin)
- LRRC37B (leucine rich repeat containing 37B)
- UBAP2 (ubiquitin associated protein 2)
- SAV1 (salvador family WW domain containing protein 1)
- TOR1B (torsin family 1 member B)
- ARF6 (ARF GTPase 6)
